Organism: Homo sapiens
Source: Enrichr library LINCS L1000 Chem Pert
Set type: genes differentially expressed after treatment with a drug or compound
Resource: https://clue.io/

Up-regulated or higher (130):
FZD1 ADCK2 PRDM4 IGFBP1 EFR3B GPAA1 CARD8 BTBD7 WASHC4 CD74 IL22RA1 CCND3 NPRL3 FOXC2 CLCN4 POU4F2 ZRSR2 ZNF839 CD47 ASPH ITPR1 NR0B1 FHL2 ZNF84 ACAA2
ALPK1 SND1-IT1 SH3BP5 ALDH3A2 PTPN21 TBC1D1 TDRD3 ZNF83 BFSP2 ITGB5 MAT2A PHGDH DNAJC24 NR0B2 ANKRD26 C2orf72 CDC42EP4 GNA11 JUN ARHGAP35 MLLT11 RTN3 DYRK2 ATP2B1 IGFBP2
CALCRL ZNF821 CNOT1 TCF12 ALG12 C2 BNIP3L BCL2L10 ATP6V0C BAZ2A SLC25A46 NRP1 WASHC3 KNL1 CTSZ DDX28 KIF18B AHR DLEC1 AP1M2 P4HTM NOP14-AS1 CCL17 PTMA GNL3L
HNRNPA3 C2orf68 ZP2 DDB2 APOE CNPPD1 EIF5A ZSCAN12 C5 ATP2A3 DPT TANC2 CAPN10 ENTPD4 DXO ALOX5AP ZNF93 GUF1 ZNF91 ATXN2L BBLN CACTIN AKR1B1 DCAF11 ZNRF4
EIF3B ZNF862 CCR1 RARB PLXNB2 AKAP9 TNIP1 ABCF1 ATF4 KRIT1 HUS1 NR4A2 CDK16 NRXN2 DDX10 ABCA5 ZKSCAN4 ENDOU AKTIP CADM4 ITCH KAZN HUNK ATP5PO ASMTL
ABCA6 HBB GH1 COPS7B FOLH1

Down-regulated or lower (93):
- AMZ2 (archaelysin family metallopeptidase 2)
- ECEL1 (endothelin converting enzyme like 1)
- FBP2 (fructose-bisphosphatase 2)
- MPC2 (mitochondrial pyruvate carrier 2)
- IREB2 (iron responsive element binding protein 2)
- ATP8B4 (ATPase phospholipid transporting 8B4 (putative))
- NOX5 (NADPH oxidase 5)
- RPS6KA1 (ribosomal protein S6 kinase A1)
- ACO2 (aconitase 2)
- NUSAP1 (nucleolar and spindle associated protein 1)
- EPB41L2 (erythrocyte membrane protein band 4.1 like 2)
- CKS2 (CDC28 protein kinase regulatory subunit 2)
- CCNA2 (cyclin A2)
- CDC27 (cell division cycle 27)
- ICAM3 (intercellular adhesion molecule 3)
- CHIC2 (cysteine rich hydrophobic domain 2)
- ATF7IP (activating transcription factor 7 interacting protein)
- MYDGF (myeloid derived growth factor)
- OGG1 (8-oxoguanine DNA glycosylase)
- FXR2 (FMR1 autosomal homolog 2)
- KRTAP9-9 (keratin associated protein 9-9)
- KRT10 (keratin 10)
- ABCD3 (ATP binding cassette subfamily D member 3)
- NUP93 (nucleoporin 93)
- AKR1C1 (aldo-keto reductase family 1 member C1)
- PHKG2 (phosphorylase kinase catalytic subunit gamma 2)
- TRIM38 (tripartite motif containing 38)
- STAMBP (STAM binding protein)
- HUS1 (HUS1 checkpoint clamp component)
- SNHG20 (small nucleolar RNA host gene 20)
- FKBP4 (FKBP prolyl isomerase 4)
- RPN1 (ribophorin I)
- LRRC15 (leucine rich repeat containing 15)
- RAB11FIP2 (RAB11 family interacting protein 2)
- CDK5R1 (cyclin dependent kinase 5 regulatory subunit 1)
- C2CD2 (C2 calcium dependent domain containing 2)
- CDK10 (cyclin dependent kinase 10)
- ANKRD36BP2 (ankyrin repeat domain 36B pseudogene 2)
- ELAVL1 (ELAV like RNA binding protein 1)
- DUSP1 (dual specificity phosphatase 1)
- ALMS1 (ALMS1 centrosome and basal body associated protein)
- TUBB6 (tubulin beta 6 class V)
- CALU (calumenin)
- ABHD2 (abhydrolase domain containing 2, acylglycerol lipase)
- TRPM3 (transient receptor potential cation channel subfamily M member 3)
- IL13RA1 (interleukin 13 receptor subunit alpha 1)
- NOX4 (NADPH oxidase 4)
- MAP3K12 (mitogen-activated protein kinase kinase kinase 12)
- CD84 (CD84 molecule)
- NIT1 (nitrilase 1)
- IL6ST (interleukin 6 cytokine family signal transducer)
- OXCT1 (3-oxoacid CoA-transferase 1)
- DLGAP1 (DLG associated protein 1)
- HNF4A (hepatocyte nuclear factor 4 alpha)
- CSN1S1 (casein alpha s1)
- ITGB5 (integrin subunit beta 5)
- FRAT1 (FRAT regulator of Wnt signaling pathway 1)
- ADGRB3 (adhesion G protein-coupled receptor B3)
- AMPD2 (adenosine monophosphate deaminase 2)
- STAT5B (signal transducer and activator of transcription 5B)
- BCAT2 (branched chain amino acid transaminase 2)
- GPATCH3 (G-patch domain containing 3)
- OSGIN1 (oxidative stress induced growth inhibitor 1)
- DDX17 (DEAD-box helicase 17)
- ABCC3 (ATP binding cassette subfamily C member 3)
- RHEB (Ras homolog, mTORC1 binding)
- SPICE1 (spindle and centriole associated protein 1)
- ASB1 (ankyrin repeat and SOCS box containing 1)
- H2AC11 (H2A clustered histone 11)
- TNFRSF4 (TNF receptor superfamily member 4)
- HK1 (hexokinase 1)
- PPIG (peptidylprolyl isomerase G)
- TIAM1 (TIAM Rac1 associated GEF 1)
- CREBL2 (cAMP responsive element binding protein like 2)
- HNRNPH2 (heterogeneous nuclear ribonucleoprotein H2)
- CDH18 (cadherin 18)
- CBLL1 (Cbl proto-oncogene like 1)
- PSME2 (proteasome activator subunit 2)
- BCAN (brevican)
- NUDT7 (nudix hydrolase 7)
- CORO1A (coronin 1A)
- AKR7A3 (aldo-keto reductase family 7 member A3)
- BECN1 (beclin 1)
- DNAJC8 (DnaJ heat shock protein family (Hsp40) member C8)
- MBOAT7 (membrane bound acylglycerophosphatidylinositol O-acyltransferase MBOAT7)
- DAXX (death domain associated protein)
- SMYD3 (SET and MYND domain containing 3)
- ASGR1 (asialoglycoprotein receptor 1)
- IL1B (interleukin 1 beta)
- DENR (density regulated re-initiation and release factor)
- CEP57 (centrosomal protein 57)
- ISL1 (ISL LIM homeobox 1)
- COMMD4 (COMM domain containing 4)

Set: CPC006 AGS 6H-bml-259-80.0
